Organism: Homo sapiens
Source: BioGRID ORCS
Library: Human Kinase Domain-Focused CRISPR Knockout Library (CRISPRn, knockout, Cas9)
Format: Pool, negative selection
Genes scored: 479
Analysis: Log2 Fold Change (L2FC)
Hit criterion: Score.1 (CRISPR Score (CS)) < -1.5
Study: Tarumoto Y (2018), PMID 29526696

Hits (34):
- CDK1 (cyclin dependent kinase 1): CRISPR Score (CS) -6.74
- AURKB (aurora kinase B): CRISPR Score (CS) -6.18
- ATR (ATR checkpoint kinase): CRISPR Score (CS) -5.69
- PLK1 (polo like kinase 1): CRISPR Score (CS) -5.27
- TRRAP (transformation/transcription domain associated protein): CRISPR Score (CS) -5.2
- CHEK1 (checkpoint kinase 1): CRISPR Score (CS) -5.03
- MTOR (mechanistic target of rapamycin kinase): CRISPR Score (CS) -4.63
- CDK7 (cyclin dependent kinase 7): CRISPR Score (CS) -4.4
- PRP4K (pre-mRNA processing factor kinase PRP4K): CRISPR Score (CS) -4.07
- CDC7 (cell division cycle 7): CRISPR Score (CS) -3.85
- PKMYT1 (protein kinase, membrane associated tyrosine/threonine 1): CRISPR Score (CS) -3.74
- DYRK1A (dual specificity tyrosine phosphorylation regulated kinase 1A): CRISPR Score (CS) -3.71
- PRKAA2 (protein kinase AMP-activated catalytic subunit alpha 2): CRISPR Score (CS) -3.36
- TTK (TTK protein kinase): CRISPR Score (CS) -3.35
- CDK9 (cyclin dependent kinase 9): CRISPR Score (CS) -3.06
- PLK4 (polo like kinase 4): CRISPR Score (CS) -2.99
- AURKA (aurora kinase A): CRISPR Score (CS) -2.82
- PLK2 (polo like kinase 2): CRISPR Score (CS) -2.65
- STK40 (serine/threonine kinase 40): CRISPR Score (CS) -2.63
- WNK1 (WNK lysine deficient protein kinase 1): CRISPR Score (CS) -2.56
- LCK (LCK proto-oncogene, Src family tyrosine kinase): CRISPR Score (CS) -2.17
- PSKH1 (protein serine kinase H1): CRISPR Score (CS) -2.12
- BUB1B (BUB1 mitotic checkpoint serine/threonine kinase B): CRISPR Score (CS) -2.07
- MAPK6 (mitogen-activated protein kinase 6): CRISPR Score (CS) -1.97
- CDK11B (cyclin dependent kinase 11B): CRISPR Score (CS) -1.96
- CDK12 (cyclin dependent kinase 12): CRISPR Score (CS) -1.9
- NEK8 (NIMA related kinase 8): CRISPR Score (CS) -1.85
- CDK11A (cyclin dependent kinase 11A): CRISPR Score (CS) -1.75
- AKT3 (AKT serine/threonine kinase 3): CRISPR Score (CS) -1.63
- RNASEL (ribonuclease L): CRISPR Score (CS) -1.61
- CSNK1E (casein kinase 1 epsilon): CRISPR Score (CS) -1.58
- MOK (MOK protein kinase): CRISPR Score (CS) -1.51
- INSR (insulin receptor): CRISPR Score (CS) -1.51
- WEE1 (WEE1 G2 checkpoint kinase): CRISPR Score (CS) -1.51

Screen: Cell-essential genes from a targeted transcription factor screen in NCI-H446
this is not a genome-wide screen; the authors screened a targeted kinase domain library in AML versus non-AML cells
Cells: NCI-H446 (Lung Cancer Cell Line)
Setup: Timecourse, 12 Doublings
Phenotype: cell proliferation
